Organism: Homo sapiens
Source: Harmonizome dataset CMAP Signatures of Differentially Expressed Genes for Small Molecules
Set type: small molecule perturbation
Association: gene-small molecule associations by differential expression of gene following small molecule perturbation
Measurement: gene expression by microarray

Increased expression (100):
- ABCA1 (ATP binding cassette subfamily A member 1)
- AHNAK (AHNAK nucleoprotein)
- ALDOB (aldolase, fructose-bisphosphate B)
- ANK2 (ankyrin 2)
- ARHGAP35 (Rho GTPase activating protein 35)
- ARID4B (AT-rich interaction domain 4B)
- AURKA (aurora kinase A)
- BLTP1 (bridge-like lipid transfer protein family member 1)
- BLZF1 (basic leucine zipper nuclear factor 1)
- C8A (complement C8 alpha chain)
- CCDC71 (coiled-coil domain containing 71)
- CCN1 (cellular communication network factor 1)
- CD22 (CD22 molecule)
- CD47 (CD47 molecule)
- CD84 (CD84 molecule)
- CDC14A (cell division cycle 14A)
- CDC25C (cell division cycle 25C)
- CEACAM7 (CEA cell adhesion molecule 7)
- CEP250 (centrosomal protein 250)
- CLEC1B (C-type lectin domain family 1 member B)
- COL1A2 (collagen type I alpha 2 chain)
- COL9A3 (collagen type IX alpha 3 chain)
- CTNND1 (catenin delta 1)
- DCN (decorin)
- DIAPH2 (diaphanous related formin 2)
- DIAPH2-AS1 (DIAPH2 antisense RNA 1)
- DPEP2 (dipeptidase 2)
- EIF1 (eukaryotic translation initiation factor 1)
- ENPEP (glutamyl aminopeptidase)
- EVI5 (ecotropic viral integration site 5)
- FHL1 (four and a half LIM domains 1)
- FOXO4 (forkhead box O4)
- GID4 (GID complex subunit 4 homolog)
- GLE1 (GLE1 RNA export mediator)
- GMPR (guanosine monophosphate reductase)
- H1-2 (H1.2 linker histone, cluster member)
- H1-3 (H1.3 linker histone, cluster member)
- H1-4 (H1.4 linker histone, cluster member)
- H2AC6 (H2A clustered histone 6)
- H3C8 (H3 clustered histone 8)
- H4C3 (H4 clustered histone 3)
- HOXA6 (homeobox A6)
- HOXA9 (homeobox A9)
- HPD (4-hydroxyphenylpyruvate dioxygenase)
- IL1R1 (interleukin 1 receptor type 1)
- INPP4A (inositol polyphosphate-4-phosphatase type I A)
- INS (insulin)
- IQSEC1 (IQ motif and Sec7 domain ArfGEF 1)
- IZUMO4 (IZUMO family member 4)
- KCNF1 (potassium voltage-gated channel modifier subfamily F member 1)
- KLF2 (KLF transcription factor 2)
- LDLRAD4 (low density lipoprotein receptor class A domain containing 4)
- LINC00597 (long independently transcribed non-coding RNA 597)
- LPAR1 (lysophosphatidic acid receptor 1)
- LYVE1 (lymphatic vessel endothelial hyaluronan receptor 1)
- MAP3K12 (mitogen-activated protein kinase kinase kinase 12)
- MAP3K8 (mitogen-activated protein kinase kinase kinase 8)
- MBD2 (methyl-CpG binding domain protein 2)
- MBL1P (mannose binding lectin 1, pseudogene)
- MBNL2 (muscleblind like splicing regulator 2)
- MDM2 (MDM2 proto-oncogene)
- MPPE1 (metallophosphoesterase 1)
- MRTFB (myocardin related transcription factor B)
- MSRB2 (methionine sulfoxide reductase B2)
- MT1F (metallothionein 1F)
- MXD3 (MAX dimerization protein 3)
- NEFL (neurofilament light chain)
- NEFM (neurofilament medium chain)
- NRG2 (neuregulin 2)
- OR2F1 (olfactory receptor family 2 subfamily F member 1)
- PDE4B (phosphodiesterase 4B)
- PLA2G3 (phospholipase A2 group III)
- PLA2G5 (phospholipase A2 group V)
- POFUT1 (protein O-fucosyltransferase 1)
- PPP1R26 (protein phosphatase 1 regulatory subunit 26)
- PPP2R3B (protein phosphatase 2 regulatory subunit B''beta)
- PPP4R4 (protein phosphatase 4 regulatory subunit 4)
- PRKAR1B (protein kinase cAMP-dependent type I regulatory subunit beta)
- PTBP3 (polypyrimidine tract binding protein 3)
- RAPGEF2 (Rap guanine nucleotide exchange factor 2)
- RETREG1 (reticulophagy regulator 1)
- RPL10L (ribosomal protein L10 like)
- RRBP1 (ribosome binding protein 1)
- SEC14L1 (SEC14 like lipid binding 1)
- SKIL (SKI like proto-oncogene)
- SLC12A8 (solute carrier family 12 member 8)
- SNAPC2 (small nuclear RNA activating complex polypeptide 2)
- SNX29P2 (sorting nexin 29 pseudogene 2)
- TADA3 (transcriptional adaptor 3)
- TAPBP (TAP binding protein)
- TAS2R1 (taste 2 receptor member 1)
- TAT (tyrosine aminotransferase)
- TBC1D2 (TBC1 domain family member 2)
- TGFB1 (transforming growth factor beta 1)
- TLK1 (tousled like kinase 1)
- TMT1A (thiol methyltransferase 1A)
- USP6NL (USP6 N-terminal like)
- ZER1 (zyg-11 related cell cycle regulator)
- ZFTRAF1 (zinc finger TRAF-type and ring finger containing 1)
- ZNF280B (zinc finger protein 280B)

Decreased expression (98):
- ACTR8 (actin related protein 8)
- ADM (adrenomedullin)
- ANKZF1 (ankyrin repeat and zinc finger peptidyl tRNA hydrolase 1)
- ARG1 (arginase 1)
- ASAP1-IT1 (ASAP1 intronic transcript 1)
- ATF3 (activating transcription factor 3)
- BBOF1 (basal body orientation factor 1)
- BNIP3 (BCL2 interacting protein 3)
- BSPRY (B-box and SPRY domain containing)
- C1orf21 (chromosome 1 open reading frame 21)
- C1RL (complement C1r subcomponent like)
- C3 (complement C3)
- C5 (complement C5)
- CABP2 (calcium binding protein 2)
- CCDC88C (coiled-coil and HOOK domain protein 88C)
- CCL20 (C-C motif chemokine ligand 20)
- CD300C (CD300c molecule)
- CD69 (CD69 molecule)
- CDH10 (cadherin 10)
- CDHR2 (cadherin related family member 2)
- CDKN1A (cyclin dependent kinase inhibitor 1A)
- CDR2L (cerebellar degeneration related protein 2 like)
- CFP (complement factor properdin)
- CHAC1 (ChaC glutathione specific gamma-glutamylcyclotransferase 1)
- CHML (CHM like Rab escort protein)
- CHST10 (carbohydrate sulfotransferase 10)
- CX3CR1 (C-X3-C motif chemokine receptor 1)
- CXCL8 (C-X-C motif chemokine ligand 8)
- DDN (dendrin)
- DHRS11 (dehydrogenase/reductase 11)
- DUSP2 (dual specificity phosphatase 2)
- DUSP5 (dual specificity phosphatase 5)
- DUSP8 (dual specificity phosphatase 8)
- EFNA3 (ephrin A3)
- ENDOG (endonuclease G)
- ENO2 (enolase 2)
- FBXL7 (F-box and leucine rich repeat protein 7)
- GATAD2A (GATA zinc finger domain containing 2A)
- GNG3 (G protein subunit gamma 3)
- GNL1 (G protein nucleolar 1)
- GPRC5C (G protein-coupled receptor class C group 5 member C)
- GUCY1B2 (guanylate cyclase 1 soluble subunit beta 2 (pseudogene))
- HAAO (3-hydroxyanthranilate 3,4-dioxygenase)
- HCAR3 (hydroxycarboxylic acid receptor 3)
- HILPDA (hypoxia inducible lipid droplet associated)
- HYAL3 (hyaluronidase 3)
- INCENP (inner centromere protein)
- IRF7 (interferon regulatory factor 7)
- ITGA10 (integrin subunit alpha 10)
- JMJD4 (jumonji domain containing 4)
- JUN (Jun proto-oncogene, AP-1 transcription factor subunit)
- KIF17 (kinesin family member 17)
- KIFC1 (kinesin family member C1)
- ME3 (malic enzyme 3)
- MPI (mannose phosphate isomerase)
- MRM1 (mitochondrial rRNA methyltransferase 1)
- MRPL44 (mitochondrial ribosomal protein L44)
- MTSS2 (MTSS I-BAR domain containing 2)
- MYO1E (myosin IE)
- MYOC (myocilin)
- NCF1C (neutrophil cytosolic factor 1C (pseudogene))
- NDRG1 (N-myc downstream regulated 1)
- NPM3 (nucleophosmin/nucleoplasmin 3)
- NTSR1 (neurotensin receptor 1)
- OXTR (oxytocin receptor)
- P4HA1 (prolyl 4-hydroxylase subunit alpha 1)
- PADI2 (peptidyl arginine deiminase 2)
- PHACTR1 (phosphatase and actin regulator 1)
- PIK3R2 (phosphoinositide-3-kinase regulatory subunit 2)
- PLCB3 (phospholipase C beta 3)
- PLEKHG6 (pleckstrin homology and RhoGEF domain containing G6)
- PLOD2 (procollagen-lysine,2-oxoglutarate 5-dioxygenase 2)
- PODNL1 (podocan like 1)
- POP1 (POP1 ribonuclease P/MRP subunit)
- PTGS2 (prostaglandin-endoperoxide synthase 2)
- RAB13 (RAB13, member RAS oncogene family)
- RFNG (RFNG O-fucosylpeptide 3-beta-N-acetylglucosaminyltransferase)
- RGS16 (regulator of G protein signaling 16)
- RLF (RLF zinc finger)
- RNF122 (ring finger protein 122)
- RPS6KA4 (ribosomal protein S6 kinase A4)
- SIL1 (SIL1 nucleotide exchange factor)
- SLC6A8 (solute carrier family 6 member 8)
- SOX12 (SRY-box transcription factor 12)
- SPRYD7 (SPRY domain containing 7)
- TAF15 (TATA-box binding protein associated factor 15)
- TAS2R10 (taste 2 receptor member 10)
- THBS3 (thrombospondin 3)
- TMEM45A (transmembrane protein 45A)
- TREM1 (triggering receptor expressed on myeloid cells 1)
- TRPV1 (transient receptor potential cation channel subfamily V member 1)
- TTLL1 (TTL family tubulin polyglutamylase complex subunit L1)
- TWNK (twinkle mtDNA helicase)
- TXLNG (taxilin gamma)
- VEGFC (vascular endothelial growth factor C)
- ZNF37BP (zinc finger protein 37B, pseudogene)
- ZNF395 (zinc finger protein 395)
- ZNF428 (zinc finger protein 428)

Gene list: benzethonium chloride-2508
